BRD-K51683034_-666_MCF7_24.0_h_10.0_um
Homo sapiens, Harmonizome dataset LINCS L1000 CMAP Signatures of Differentially Expressed Genes for Small Molecules

Set type: small molecule perturbation
Association: gene-small molecule associations by differential expression of gene following small molecule perturbation
Measurement: gene expression by L1000 assay

Increased expression (28):
- 1060P11.3
- CBS (cystathionine beta-synthase)
- CHI3L1 (chitinase 3 like 1)
- CITED2 (Cbp/p300 interacting transactivator with ED-rich tail 2)
- COL3A1 (collagen type III alpha 1 chain)
- DDIT4 (DNA damage inducible transcript 4)
- ENAH (ENAH actin regulator)
- EPHX1 (epoxide hydrolase 1)
- FTH1 (ferritin heavy chain 1)
- GADD45A (growth arrest and DNA damage inducible alpha)
- H1-2 (H1.2 linker histone, cluster member)
- H2BC21 (H2B clustered histone 21)
- HMOX1 (heme oxygenase 1)
- IDS (iduronate 2-sulfatase)
- LDOC1 (LDOC1 regulator of NFKB signaling)
- MMP12 (matrix metallopeptidase 12)
- MYO6 (myosin VI)
- NFE2 (nuclear factor, erythroid 2)
- PHGDH (phosphoglycerate dehydrogenase)
- QPCT (glutaminyl-peptide cyclotransferase)
- RPS6KA2 (ribosomal protein S6 kinase A2)
- SFTPB (surfactant protein B)
- SQSTM1 (sequestosome 1)
- SST (somatostatin)
- TSKU (tsukushi, small leucine rich proteoglycan)
- WNT5A (Wnt family member 5A)
- ZMAT3 (zinc finger matrin-type 3)
- ZNF91 (zinc finger protein 91)

Decreased expression (19):
GINS2 NOLC1 RRM2 POLE2 RRM1 NPY1R MSMB GNPTAB PLK1 MELK PTPRN2 FABP5 KIF14 DLD MYBPC1 FOLR1 YWHAE CDKN1B CSRP2
